Gene list: CPC005 A375 24H-amyleine hydrochloride-10.0
Species: Homo sapiens
Database: Enrichr library LINCS L1000 Chem Pert
Set type: genes differentially expressed after treatment with a drug or compound
Resource: https://clue.io/

Up-regulated or higher (52):
AKAP13 ATP6V0E1 BCR CACFD1 CALM1 CCL19 CD320 CDK1 CDK10 CGREF1 CHD3 CLBA1 COL19A1 CTNNA1 CYFIP2 CYP39A1 DBI DDB1 DDX4 DENR ECEL1 ECPAS EID1 ELK4 ERAP1
ESR1 FOXF1 FUBP1 GFPT1 HAX1 HBB HDGFL3 HFE HGD IKBKB IL21R KANSL1L KATNA1 KDM3A KIAA0319L KLK10 LIMCH1 LOC100499177 MMP2 NFKBIE NPM1 PPP1R17 SPINK2 ULK2 ZWILCH
ZWINT ZXDB

Down-regulated or lower (50):
- ALPG (alkaline phosphatase, germ cell)
- APOA1 (apolipoprotein A1)
- APOE (apolipoprotein E)
- ATG3 (autophagy related 3)
- ATP6V0C (ATPase H+ transporting V0 subunit c)
- ATXN1 (ataxin 1)
- ATXN2L (ataxin 2 like)
- BRD3OS (BRD3 opposite strand)
- CACNB1 (calcium voltage-gated channel auxiliary subunit beta 1)
- CALY (calcyon neuron specific vesicular protein)
- CASP1 (caspase 1)
- CBLB (Cbl proto-oncogene B)
- CDC27 (cell division cycle 27)
- COIL (coilin)
- CTRB2 (chymotrypsinogen B2)
- DDX31 (DEAD-box helicase 31)
- DLGAP2 (DLG associated protein 2)
- DPT (dermatopontin)
- DYNLL1 (dynein light chain LC8-type 1)
- EIF3D (eukaryotic translation initiation factor 3 subunit D)
- FMO3 (flavin containing dimethylaniline monoxygenase 3)
- GGCX (gamma-glutamyl carboxylase)
- GP9 (glycoprotein IX platelet)
- GPD2 (glycerol-3-phosphate dehydrogenase 2)
- HNRNPL (heterogeneous nuclear ribonucleoprotein L)
- HSPG2 (heparan sulfate proteoglycan 2)
- IGHA1 (immunoglobulin heavy constant alpha 1)
- KRIT1 (KRIT1 ankyrin repeat containing)
- L1CAM (L1 cell adhesion molecule)
- LAMB4 (laminin subunit beta 4)
- LOC100505650
- MGRN1 (mahogunin ring finger 1)
- MTMR8 (myotubularin related protein 8)
- MVB12B (multivesicular body subunit 12B)
- NCAPD2 (non-SMC condensin I complex subunit D2)
- NPAS2 (neuronal PAS domain protein 2)
- NR0B1 (nuclear receptor subfamily 0 group B member 1)
- NR2E3 (nuclear receptor subfamily 2 group E member 3)
- OPRM1 (opioid receptor mu 1)
- OR1D2 (olfactory receptor family 1 subfamily D member 2)
- PDS5A (PDS5 cohesin associated factor A)
- PPP2R5D (protein phosphatase 2 regulatory subunit B'delta)
- PRDM16 (PR/SET domain 16)
- PVR (PVR cell adhesion molecule)
- RREB1 (ras responsive element binding protein 1)
- SLC26A1 (solute carrier family 26 member 1)
- SOX11 (SRY-box transcription factor 11)
- TMED10 (transmembrane p24 trafficking protein 10)
- TMT1A (thiol methyltransferase 1A)
- ZNF839 (zinc finger protein 839)
